Betamethasone dipropionate_NCI-H460
Homo sapiens, Harmonizome dataset Tahoe Therapeutics Tahoe 100M Perturbation Atlas

Betamethasone dipropionate perturbation in NCI-H460 cell line (Tahoe Therapeutics)

Set type: drug perturbation
Association: gene-drug perturbation associations by differential expression of gene following drug perturbation
Measurement: gene expression by RNA-seq

Increased expression (100):
PM20D1, GDA, SLC39A8, NALF1, HSP90AA1, TMSB10, SLC7A2, RBMS3, NUCKS1, SORBS2, POTEF, HSPD1, CENPF, PDE4D, MGST1, NPM1, WDFY2, HSP90AB1, DNER, SRGN, COL5A2, SLF1, TOP2A, SMYD3, CAVIN2,
PDE10A, MFF, SPOCK1, FTH1, MT2A, HIPK2, AKAP12, DST, DNAJC5, ATP1A4, RTN1, TXNRD1, TMTC1, LUC7L3, PKM, RPS4X, VCL, RPS6, RPL3, HNRNPA1, FKBP5, MKI67, ANP32E, SET, ATP5F1B,
ADGRG6, RPS12, NFIA, RPGR, TXNIP, TOMM20, LDHA, ENO1, STXBP5, PABPC1, SFPQ, GPC6, ASPM, ARHGAP29, PCBP2, ANK3, SLC26A2, PFN1, DPYD, PRRC2C, ATP5F1E, SCARA5, RTN4, PHF20, TPI1,
COL8A1, RPS19, DNAJC15, PHLDB2, PA2G4, LDHB, ANP32B, ATP1B3, FBXL5, MSN, RPL23, RPL17-C18orf32, EIF5B, CBX3, RPL9, KIAA0825, RRM2, DIAPH3, HNRNPA2B1, EPHA5, CTSC, PRKD3, SREK1, DOCK5, SDC2

Decreased expression (100):
CD55, FN1, HSP90B1, PSD3, ADAMTS6, HSPA5, RASSF8, PLCB1, AGAP1, ELL2, PITPNC1, CDH13, CANX, TM4SF1, DPP10, CYP1B1, CXCL8, STC1, DOCK4, MAP7, SPAG9, TFPI2, TPT1, GAPDH, PCBP3,
GBE1, ZC3HAV1, SLC2A3, SOD2, SPTBN1, DGKD, SEMA3A, ERO1A, INHBA, ADGRD1, FNDC3A, BMERB1, PDE3A, FMNL2, P3H2, HERC4, NCKAP5, PYGL, SH3KBP1, ABL2, SMOC1, RABGEF1, MYOF, LRRFIP1, DENND1A,
CACNA2D3, NDRG1, DYNC1H1, LIMCH1, IGFBP3, TGFBR1, SOX4, KDM3A, IER3, PLEKHA5, SQSTM1, NPAS2, PRG2, ESM1, NBEAL1, CTNNA1, SLC16A6, GFPT1, PJA2, WARS1, CD44, CREB5, IGF1R, ESYT2, CTBP2,
SCD, RORA, ITGA2, NCOA7, COL4A5, CTNND2, TENM3, GRB10, XYLT1, NFAT5, GPRC5A, NAMPT, FNIP1, BZW1, KMT2E, ASPH, DDX60, RIGI, MGAT5, UNC5D, SEMA3D, OXSR1, RPS6KC1, EZR, ABLIM1
